# BC-01-VL44_0.01uM

Organism: Homo sapiens
Source: Harmonizome dataset NIBR DRUG-seq U2OS MoA Box Gene Expression Profiles
Set type: drug perturbation
Association: gene-drug perturbation associations by differential expression of gene following drug perturbation
Measurement: gene expression by RNA-seq

Dose=0.01uM, Lipoic acid, Pyruvate Dehydrogenase Activators targeting DLAT, PDHA1, PDHA2, PDHB (Novartis, 6112)

Increased expression (5):
- PPDPF (pancreatic progenitor cell differentiation and proliferation factor)
- RHOG (ras homolog family member G)
- LGALS1 (galectin 1)
- RPL18A (ribosomal protein L18a)
- RPL35 (ribosomal protein L35)

Decreased expression (1):
LBR

Link: https://pubchem.ncbi.nlm.nih.gov/compound/6112
